# PRKACA knockdown 96h A549

Organism: Homo sapiens
Source: Enrichr library L1000 Kinase and GPCR Perturbations
Set type: genes differentially expressed after knockdown, knockout, mutation or overexpression of the named gene
Resource: https://clue.io/

Up-regulated or higher (300):
ADAM30, ADAMTS7, ADAMTSL2, ADCY9, ADGRB3, ADRA2B, AGAP2, AKAP6, ALPP, ANO2, AP1G2, AP5Z1, APBB3, APC2, ARHGEF38, ARSD, ATF7IP, ATP6V1C1, ATXN2L, AVPR1A, BAZ2A, BCL2L10, BOK, BPNT1, BRF1,
BRSK2, BTN2A1, C3orf36, C5AR2, C8orf44, CA5BP1, CABP5, CACNA1B, CACNA1E, CADM4, CAMK2A, CARD9, CC2D1A, CCDC30, CCDC40, CCDC71, CCR4, CCT8L2, CDK13, CDK5R1, CDX2, CELA2B, CELF3, CEP164, CFAP410,
CHRNA10, CHRNB4, CLCN6, CLDN14, CNGB1, CNOT4, COMT, COQ8B, CPNE6, CPSF1, CPSF4, CRHR1, CRYBA1, CSNK1G1, CST2, CXCL13, CYP2D6, DCAKD, DCLK2, DDX49, DHRS12, DHX16, DMPK, DMWD, DNAH2,
DNAJC4, DOC2B, DOCK6, DOHH, DRC11, DTNB, E2F4, EDA, EEA1, EGF, EHMT2, ELOA2, ERCC3, ERICH1, FABP2, FAM106A, FAM110D, FAM182A, FARP1, FASTKD4, FBXW10B, FER1L4, FLJ13224, FMO6P, FOXH1,
FOXL1, FOXO4, FUT2, GAB1, GABARAPL3, GALR2, GATA2, GCM1, GDF11, GHRHR, GHSR, GIPR, GNAT1, GON4L, GPLD1, GPR137, GPR157, GPR162, GRIN1, GRK1, GTF2F1, H2BC11, H2BC13, H2BC3, HCFC1,
HDAC11, HMX1, HNF4A, HPR, HSF4, IDUA, IGSF9B, IKZF4, IL26, INSRR, IQCC, ITIH3, KCNA6, KCNC1, KCND3, KCNJ5, KCNQ4, KCNV1, KIAA0319, KLHL18, LATS1, LCAT, LCOR, LDB1, LFNG,
LGALS13, LINC02249, LINC03124, LOC100130354, LOC399491, LOC729164, LOC729799, LPAL2, LRRC3, LTB4R2, LY6G6E, MAN2C1, MAP2K7, MARK2, MASP1, MAU2, MED12, MGAT3, MMP1, MPPED1, MTCH1, MYBBP1A, MYBPH, MYL10, MYO7A,
MZF1, NAB2, NEK4, NEU3, NEUROG3, NFKBIL1, NIPAL3, NPFF, NPFFR1, NPIPB3, NR2E3, NR5A1, NR6A1, NRDE2, NTN1, NTN3, NTSR2, NUDT7, OLIG2, OPRD1, OR3A2, OR7A10, OTOF, PARP6, PCDHA10,
PCDHA9, PCDHB8, PDCD6, PDIA2, PIK3R5, PITX3, PLXNB1, PLXNB3, POU2F2, POU6F1, PPP1R37, PPRC1, PSKH1, PTGER4, PTPRG, PVT1, RANBP3, RAP2B, RASAL2, RASGRF1, RGR, RGS6, RIMS2, RING1, RNF122,
RNF40, RPA4, RPS6KB1, RTEL1, S1PR2, SAFB2, SARDH, SCN2B, SEC14L4, SH3TC2, SIGLEC8, SIK2, SLC10A1, SLC17A4, SLC22A13, SLC26A1, SLC26A10P, SLC2A4, SLC49A3, SLC9A2, SLC9A3, SNAPC4, SNRNP70, SP3P, SRRT,
STK38, SUGP1, SUGP2, SUPT7L, SYT12, TAF5L, TAOK2, TAT, TBX6, TECTA, THRB, THSD4, TIAL1, TIMM44, TJAP1, TLE6, TLX2, TMEM63A, TMEM8B, TMPRSS5, TRBC2, TRIP11, TRMT1, TRMT2A, TRMT61A,
TRPV5, TSPY1, TXNIP, TXNRD2, UBR2, UNC13A, URB1, VEZT, VPS53, VSX1, WDR25, WHR1, WIZ, WSCD2, XCR1, ZBTB7B, ZFHX2, ZFTRAF1, ZNF224, ZNF225, ZNF335, ZNF500, ZNF556, ZNF696, ZNF771

Down-regulated or lower (300):
POLR3K, PKD2L1, RPL27, FOXM1, PRR34, BLVRA, MRPL20, AK2, IFNA6, PACC1, SKP1, COX10, CBL, SMC2, MATN1, UBE2I, DGUOK, ID2B, RPS29, AMELY, GLRX3, UBE2O, SEC22A, SNX29P2, CSTF1,
TRAPPC3, COPS6, HJURP, PCOLCE2, MED7, AURKA, CFAP70, TNFSF12, TKT, ZSCAN12, PIK3R4, PRM1, STUB1, TSN, KCTD2, FAM149B1, SEPTIN9, DIAPH3, PRKAA1, RNMT, FBXL5, RAB11FIP5, CLDN11, TYMS, RPS3,
RPS3A, GOLGA7, YY2, WASHC3, EIF4ENIF1, JMJD6, RBM34, COL4A3, NDUFA2, PRSS23, RPL9, KPNA2, SMAD4, DDX4, ECSIT, OPRM1, CRHR2, HNRNPA3P1, STOML2, PRY, POLR2L, MCPH1, COPS8, ACRV1, RRP8,
PSMG1, IKZF2, OR10H2, EIF4G2, ZMAT4, PCBD1, COG4, RPS15A, CR2, ADAM20, TFDP1, LCMT1, ATF1, ZMYM4, ZNF32, PIGO, PSD4, PARP1, LIG3, DLGAP5, ARR3, DDX28, CFAP45, KYAT1, KDSR,
ADAM18, PRODH2, MYBPC3, EXOSC2, PIWIL1, EEF1A2, DMC1, PPP3CB, EFL1, UFSP2, MLEC, RPL24, PSMD9, RPP30, MRPL4, ZWINT, SYNGR4, IGHG1, KDM4D, UBQLN3, PRKCA, NCAPG2, KRT35, KIF2C, ANXA7,
PHF20, ZBTB24, NME1, ZNF143, DUS4L, CDC14A, FAM114A2, LDHAL6B, DPF3, COL13A1, CAMTA1, EXOSC9, MAP4, HTR1D, MCF2, NAA80, POLDIP3, KCTD7, RPS6, MED8, FRMD8, MEAF6, MRPS16, RPSA, TOP2A,
RSPH6A, GSTT4, PSG7, PIK3C3, COPS7B, TMSB10, SETD3, LOC100130331, NLRP1, PHF7, PFN1, SMARCE1, THAP4, TEDAR, SLC16A5, SEMA4F, ABRAXAS2, RBMY2FP, TMEM106B, EFCAB6, H2AZ1, CNN2, UMPS, THAP1, BNIP1,
DEPDC1, FGF6, C1QBP, POLE2, KRABD4, IFT25, NOX3, NUMB, SIRT6, CLOCK, SUMO4, RABL3, OR1F2P, AP3B1, ERCC6L, PLK4, DPH5, KRT81, C16orf95, KRTAP2-4, COPZ1, RERE, SHPK, SRPX2, NKIRAS2,
BUB1, SLC5A12, PHTF2, CFL1, BLTP3B, TMCO1, MPP1, AGFG1, LANCL1, DDX50, RPS21, MAP7D3, RAB14, SNX1, CST8, DUS2, CENPI, TAS2R4, NRF1, UTY, KANSL3, RPS14, PES1, SZRD1, ATG10,
SLC9A8, PUS1, PSMB6, CYP2A7P1, HCRT, TTK, JPT2, ZNF205-AS1, GOSR2, NAALADL1, CDC25C, SEPTIN11, EYA3, EPHB4, UBE2D1, OTUD4, BICDL1, SAV1, MRPL44, APAF1, FSTL4, CENPM, RNASET2, PPP2R3C, CAPN11,
HSDL2, MUL1, RPS7, PFAS, SLC25A31, KDM5B, MVK, WDR1, WDR48, NUP88, SGK2, SMG6, MED31, NUP62CL, MLX, MIF, GOSR1, CYLC1, TLR6, CATSPERG, NHEJ1, NUP85, BMP6, FRG1, WAPL,
PRKAA2, BLMH, SPAG7, RTF2, CRYZ, HMGB3P1, MBNL1, DPYSL2, NIPSNAP1, MTMR8, HACD3, RASSF7, RTCB, APPL1, HADHB, GMEB1, SLC5A2, USP24, RPLP1, ATP8B2, EXOG, CYLC2, SNX6, GUCA1B, ARL1
